ADAM10
Homo sapiens, Harmonizome dataset CM4AI KOLF21J CRISPRi Gene Perturbation Atlas

ADAM metallopeptidase domain 10. Members of the ADAM family are cell surface proteins with a unique structure possessing both potential adhesion and protease domains. This gene encodes and ADAM family member that cleaves many proteins including TNF-alpha and E-cadherin. [provided by RefSeq, Jul 2008] (NCBI Entrez Gene Database, 102)

Set type: gene perturbation
Association: gene-gene perturbation associations by differential expression of gene A following perturbation of gene B
Measurement: gene expression by RNA-seq

Increased expression (220):
RGS8, LPO, PCDHGB3, LAMP3, ACSL5, CCDC17, OTC, CSAG3, TMEM71, ADAM2, SST, GJD4, COL17A1, PNLIPRP2, LRRTM1, BTN1A1, CSNK2A3, CFB, GPAT2, PNMA5, GAD1, JUP, SLC22A13, PAX4, PAX6,
FGD2, TGM1, IGFL3, PAX2, GJB1, CELA3B, MILR1, APOA2, BATF, GABRA6, KIAA1755, CLEC14A, MID1IP1, VSX1, STOML1, LBX2, HBZ, C1GALT1C1L, NPIPA3, MON2, CLEC5A, TTLL8, ADGB, UNC45B, C11orf86,
SSTR3, ZAP70, PARP3, DRC11L, YPEL4, LTB4R2, MYH4, OR9G1, LOC124900192, IFIT1B, SELL, KHDC1L, CCDC198, PLAAT2, LITAFD, C8orf90, LOC124903372, GARIN5B, CGB3, ERFE, CALHM5, RTL9, OSTN, RNF183, CCDC42,
RAB44, OR2A25, TBX20, SYCP2, TAS2R9, NHLRC4, SIX2, OR5P3, PTPRH, GOLGA6L4, OR13H1, OPN4, MPPED1, SAA2, CASP14, GJD2, ANXA13, FCGR2B, SELPLG, NR2F2, MAB21L2, DHH, TIPE2, PRPH, SAMD5,
EPHA10, SOWAHA, PLA2G12A, NIM1K, TSPYL6, LY9, ZSCAN4, ZNF132, GAL3ST2, IL17REL, CCL17, IL19, MAB21L1, GABRR1, KLHL40, BPIFB1, CCDC27, SYNE3, CGB2, NUPR1, DQX1, EBLN1, WNT7B, SUPT20HL1, KCNA6,
KCNN4, SOSTDC1, MORC1, CLEC18A, HEPN1, SFTA2, MMP13, SLC36A2, CFI, GHRH, MNX1, ITGAD, CHST5, ISLR2, PITX1, ATP6V0D2, APOL4, PRSS54, MAPK11, IDI2, POU3F2, CARNS1, RGS1, POTEF, GPR142,
OR13G1, DCSTAMP, FUT5, MLC1, OTUD3, NKPD1, TDRP, WASF1, FAM117A, SVBP, SGK1, SLC1A4, WNT3A, TBKBP1, RENBP, ISG20L2, CDR2L, RIPOR1, ABRAXAS1, CCNC, ENPP4, PIGN, ANP32E, TAS2R10, UNC45A,
PARS2, KCMF1, YES1, PLPPR2, THAP3, ADNP, CCNB1, FSD1, KLC2, RASA3, RNF150, KCTD14, CPPED1, EXOC7, ATP5PO, COQ5, LOC105378220, HP1BP3, ZDHHC2, TRIM62, CHTOP, NIPSNAP2, RAB6A, TRIM4, FAM177A1,
TMEM88, MR1, FUT3, IRF2-DT, TMTC2, VWA3A, FAM209A, COL23A1, LINS1, CHST13, AP4B1, NBEAL1, CDK13, APC, UBE2C, SAPCD2, NRBF2, TUG1, CCDC121, CSTF2T

Decreased expression (106):
FZD9, FAM151A, ARGFX, ZNF285, ACSBG2, TRPM8, FLI1, GPR21, HES3, SLC6A3, PRB3, SUSD2, TRPV6, BTBD19, RAMP3, CFAP58, FBXL16, CA1, SERPINF2, GMFG, TMPRSS13, ACKR2, GPR146, SPEF1, TYW3,
TRHR, WNT9B, C2orf66, RTL8B, H1-6, ODAPH, HSD17B13, ZNF541, PLEK2, RPA4, CXCL13, FOXI3, KIAA1958, POU5F2, LINC02798, TTLL2, ACTN2, GPR68, FAM222A, TMEM129, RAB31, GOT2, KLHL20, DDX18, GAS2,
RGN, SUSD5, PXN, MRPL44, AGMAT, ENDOD1, IRF2, BST1, ATRX, IGSF23, FNIP1, ZNF615, CPT2, SLC10A4, RNF8, USP9X, PKP3, UBR3, ICAM5, ZNF404, JADE1, ERBIN, ZNF534, KLK13, TRIM14,
TMEM87B, ANO2, SYCE3, DNAJB7, DEUP1, HTRA2, OCA2, IAH1, C5orf58, ARHGAP26, MSRA, ATP13A2, DNASE2, PCMTD1, SF3A2, CASKIN2, PAXBP1, UBR7, MRPS28, TOMM5, ATF7, OVCH1, MMP15, ZNF600, SLC5A12,
RUBCNL, NCR3LG1, NQO2, RSF1, SLC7A6, TBC1D1
